DMP-543
Homo sapiens, Enrichr library LINCS L1000 Chem Pert Consensus Sigs

Set type: genes differentially expressed after treatment with a drug or compound
Resource: https://maayanlab.cloud/sigcom-lincs/#/Download

Up-regulated or higher (248):
MICB, CXCL1, FKBP5, NSDHL, KRT15, CSTA, PLAC8, MAGT1, STAG2, YES1, POLR1D, RNF11, SH2D1A, MTMR1, EBP, SEC23A, CKB, NT5E, ESR1, PIP, CCL21, PLSCR4, APOA1, APOD, CORO1B,
MMRN1, EAPP, IKBKE, LDLR, TUBB2A, SLC5A6, AZGP1, FHL1, GMPR, CXCL6, ISG20, EMP3, GNA15, MSN, IGFBP4, TSPAN4, RHOB, SORBS2, PLS3, DLG5, KRT18, COX7B, JPT1, NDUFA6, IGFBP2,
CRYAB, CNDP2, CYB5A, UBQLN2, TNNT1, CAPG, CX3CL1, EFEMP1, CHRDL1, HOPX, UGCG, UBL5, DRC9, CASP10, CD52, COBL, ATP6V1D, RARRES1, FABP7, GLDC, MT1X, KCNJ16, KLK5, ARHGAP6, ADA,
F2RL1, PSCA, DIO1, GATA6, LSM5, PGAM1, KLK10, AKAP7, KRT81, DOCK10, GNG11, FABP4, SLC27A2, SGK1, MGST3, GATM, GTPBP8, DUOX2, CNN1, IGLL1, GSTP1, C3, IL6R, NETO2, ALDH1A1,
F12, KLK11, TNFAIP2, MAFB, SPTSSA, FOLR1, AQP1, EEF1D, PDE2A, CSRP1, VAV3, ASB9, PDZK1IP1, ACE2, IL32, RBPMS, NAMPT, ABCC5, GLUL, SORBS1, AK4, LAPTM4B, PUDP, TPO, DHCR24,
KRT5, CXCL3, KRT13, PLEKHM1, PPA1, ABLIM1, RESF1, METRN, NDRG2, BBOX1, ARHGAP29, SPINK2, TBL1XR1, CMPK1, ZBTB18, CTNNAL1, GGT1, CCL20, SCGB2A2, KLF2, VWA5A, RHOC, AGL, HPGD, CRIP2,
SCD, MCAM, SLC6A8, LPAR6, ID4, NUP85, HSPB8, POLR2I, ADGRG6, SCUBE2, CCN5, CCN1, AQP3, IL18, DUSP5, TGFBR2, CXCL12, GALNT6, ACKR1, FGFR4, GSTO1, CETN2, ADAM9, SELENBP1, FN1,
AKR7A3, AREG, IFT25, ARPP19, LY75, ANXA1, CLU, THAP11, NINJ1, ADAMTS1, BIN1, EIF2S3, RFC5, EIF1AX, MXRA7, CRIP1, PHLDA1, IL33, MAP7, OSBPL11, LTF, DES, TCL1A, CYP1B1, CYP1A1,
PLA2G2A, MAT2A, INSIG1, DENND2D, PLAAT4, UQCR11, CRK, SQLE, SORD, DEFB1, GNG12, TFPI, ATF3, MSMO1, SUV39H1, GALNT11, RIPK4, DNAJB1, SLC25A46, PLTP, CYP51A1, NPL, CALD1, S100A8, MELK,
WWTR1, NR3C1, SPR, TCEAL9, HGD, CYP4B1, CKS2, VAMP8, MALL, MARCKS, ELP5, CXCL5, NME4, MARCKSL1, OLFM4, CXCL2, RBL2, LCN2, FXYD2, MSMB, CFD, TLE4, OAT

Down-regulated or lower (245):
PIEZO2, CNPY3, PPM1E, ZC3H11A, TMC6, SPOCK2, MXRA5, BGN, PDZD2, ASNS, THBS2, PDGFC, TOX, FOXN3, GNAI1, TBX2, WIPI1, FABP5, SYT17, GNAS, ANOS1, DDX10, FBN2, ROBO1, CHN2,
GPC3, STIMATE, PTPRN2, AMPD3, MACF1, SLC7A1, EIF5B, SMAD7, ADO, CLC, ENPP4, FMOD, SPP1, DNAJC6, SOBP, SGCB, AIM2, KIF1A, LUM, CHRNA3, GLRB, GOLT1B, FAP, TNS3, ASPN,
SIX2, MYH10, LAMP5, THSD7A, HCLS1, DCK, SYT1, CCL4, LAMA4, HOXA10, LMO2, FA2H, RNF144A, LGALS3BP, MT1M, RAD51C, PER3, CD1A, CD40, DNM3, JUP, COL4A3, INHBA, NEFH, RARRES2,
SERPINA1, TP53I3, THEMIS2, ATP9A, SIX1, RFTN1, ALDH2, NVL, ADGRG2, ITGB1BP1, THY1, CCDC92, MET, ARMCX2, CDO1, TSPYL5, SV2C, MSL1, AKR1B1, MYO1D, GREM1, TENT4A, SCG5, CCDC86, KDM5D,
POPDC3, AKR1C2, CBX5, PPFIBP2, S100P, SLC27A6, HTR3A, ZIC1, SOX11, SERTAD2, JAKMIP2, TGFB1, RGS3, GATA2, HOXB6, DST, ITGAM, CHGB, BTK, NAP1L3, TWIST1, IDO1, EGFL6, TPBG, TNNC1,
SLC7A5, KLF5, HEY1, SLC17A6, COL3A1, TIMM9, ZBTB35, APH1A, KCNK12, SEL1L3, ASAP2, PLEK, KCNJ2, MUC5B, CLGN, FGL2, BANK1, CLIP2, CXCL14, CA2, SFTPB, FUS, RIPK2, RCAN2, CTSZ,
RET, SPRY4, CX3CR1, PEG10, SLC35E3, CLCN4, MUC16, FZD5, DNAJB6, DLC1, ZC2HC1A, FRZB, ISOC1, ADH5, FZD10, KIFAP3, TUBB2B, EDNRA, CANT1, DACH1, PLXND1, PAPSS1, PTCH1, INSR, PMEPA1,
RADX, HSPG2, CADM1, STMN2, LTBP1, ITGB4, ADGRF5, LARP6, SPRED2, UCP2, RFX5, AOPEP, SRRM2, LAMC2, MAGED1, PRKAR2B, CDC20, DOCK9, TM9SF3, SIM2, KRT16, GCH1, RGS16, COL15A1, NPY,
NEO1, RAB40B, CCT5, SLC2A1, MOXD1, DEPTOR, MFAP2, COL1A2, BID, BCAS1, VEGFA, A2M, RGCC, CHI3L1, RIMBP2, CACNA2D2, GJA1, DYNC1I1, CCN3, SFTPA2, LRRC32, TBC1D16, HSPA2, IFRD2, SLC30A1,
LAP3, SIRT3, CRISPLD2, BMP7, TBC1D12, GPC4, POSTN, PLXNC1, SPOCK1, SEMA3C, GOLIM4, NCSTN, HERC2, ABCC3, DDIT3, WNT5B, PEG3, ZNF423, OXA1L, G0S2
